Organism: Homo sapiens
Source: Enrichr library LINCS L1000 Chem Pert
Set type: genes differentially expressed after treatment with a drug or compound
Resource: https://clue.io/

Up-regulated or higher (33):
- ABCC8 (ATP binding cassette subfamily C member 8)
- AGRN (agrin)
- AKT3 (AKT serine/threonine kinase 3)
- AMZ2 (archaelysin family metallopeptidase 2)
- ARID1A (AT-rich interaction domain 1A)
- ATP5MJ (ATP synthase membrane subunit j)
- BGN (biglycan)
- BRD7 (bromodomain containing 7)
- C6orf62 (chromosome 6 open reading frame 62)
- CACNA1I (calcium voltage-gated channel subunit alpha1 I)
- CD320 (CD320 molecule)
- CDK13 (cyclin dependent kinase 13)
- CENPS (centromere protein S)
- CEP97 (centrosomal protein 97)
- CIB2 (calcium and integrin binding family member 2)
- CRY2 (cryptochrome circadian regulator 2)
- CRYZ (crystallin zeta)
- DECR2 (2,4-dienoyl-CoA reductase 2)
- DHRS12 (dehydrogenase/reductase 12)
- EPB41L1 (erythrocyte membrane protein band 4.1 like 1)
- FMO2 (flavin containing dimethylaniline monoxygenase 2)
- HDGFL3 (HDGF like 3)
- HOMER2 (homer scaffold protein 2)
- ISL1 (ISL LIM homeobox 1)
- KCNJ12 (potassium inwardly rectifying channel subfamily J member 12)
- NEUROG3 (neurogenin 3)
- NPM1 (nucleophosmin 1)
- NR0B1 (nuclear receptor subfamily 0 group B member 1)
- NR0B2 (nuclear receptor subfamily 0 group B member 2)
- PLEKHH3 (pleckstrin homology, MyTH4 and FERM domain containing H3)
- PTK2B (protein tyrosine kinase 2 beta)
- WDR26 (WD repeat domain 26)
- ZNF451 (zinc finger protein 451)

Down-regulated or lower (55):
CAPN10, NOS2, ENTREP3, GNG5, BZW1, ATAD2, NAXD, MTCL1, GRIK1, ZNF83, NRIP3, PTPN1, SMNDC1, MRPS2, CA4, FAM234B, ZNHIT2, HLA-DMA, HUNK, ATP6V1C1, ATRX, POP4, CACYBP, RAC2, DKFZP434A062,
DSG2, DDX49, LINC01565, KCNJ16, BMAL1, IL22RA1, AURKA, TOR1AIP1, COPZ1, GAPDH, COPS7B, IFT81, DLEC1, BCL7A, ATN1, HDAC6, LAMA2, ATP6V0C, ALDH7A1, CEP135, ZNF862, BATF, CAP2, COPS8, ZNF821,
LDAH, ISOC1, GPRASP3, LAMC3, ALDH18A1

Gene list: CPC015 A375 6H-fluvastatin-10.0
